# CPC010 VCAP 24H-BRD-K74980345-10.0

Organism: Homo sapiens
Source: Enrichr library LINCS L1000 Chem Pert
Set type: genes differentially expressed after treatment with a drug or compound
Resource: https://clue.io/

Up-regulated or higher (29):
COASY, PEBP1, DLGAP1, PRKACA, HSF1, RBM15B, ZSCAN16, ANKHD1, EED, PIP4K2B, CD3E, HEATR1, FOLH1, TNIP1, HMGCR, ZSCAN12, ABHD5, CPE, ZZEF1, DKC1, ASAP3, RXYLT1, MRPL19, RRP8, IL1B,
APOA1, COBLL1, CD47, ZYX

Down-regulated or lower (31):
- AAK1 (AP2 associated kinase 1)
- ADCY1 (adenylate cyclase 1)
- ALDH9A1 (aldehyde dehydrogenase 9 family member A1)
- ALDOA (aldolase, fructose-bisphosphate A)
- ARHGAP26 (Rho GTPase activating protein 26)
- ARL4C (ARF like GTPase 4C)
- ATG4A (autophagy related 4A cysteine peptidase)
- AURKB (aurora kinase B)
- BMP7 (bone morphogenetic protein 7)
- CCL22 (C-C motif chemokine ligand 22)
- CDC42 (cell division cycle 42)
- CIB2 (calcium and integrin binding family member 2)
- CLEC1B (C-type lectin domain family 1 member B)
- CLEC4A (C-type lectin domain family 4 member A)
- CNTNAP2 (contactin associated protein 2)
- CPSF7 (cleavage and polyadenylation specific factor 7)
- CXCL11 (C-X-C motif chemokine ligand 11)
- DACT1 (dishevelled binding antagonist of beta catenin 1)
- DECR2 (2,4-dienoyl-CoA reductase 2)
- DUT (deoxyuridine triphosphatase)
- ING1 (inhibitor of growth family member 1)
- KRT31 (keratin 31)
- LMO4 (LIM domain only 4)
- MEAK7 (MTOR associated protein MEAK7)
- NPRL3 (NPR3 like, GATOR1 complex subunit)
- PGRMC1 (progesterone receptor membrane component 1)
- RTF2 (replication termination factor 2)
- SEC61A2 (SEC61 translocon subunit alpha 2)
- SYT11 (synaptotagmin 11)
- TP53 (tumor protein p53)
- WASHC3 (WASH complex subunit 3)
